Organism: Homo sapiens
Source: Enrichr library LINCS L1000 Chem Pert
Set type: genes differentially expressed after treatment with a drug or compound
Resource: https://clue.io/

Up-regulated or higher (152):
AAGAB AASS ABCA1 ABCA2 ABCA3 ADAM17 ADCYAP1 AKAP8L AKAP9 ALDOB AMZ2 ANGPTL2 ANKRA2 ANKRD12 ANP32A ANXA11 APEH APOE APPBP2 ASIC2 ATP5MJ AURKA BAG4 BAP1 BCORL1
BNC2 BSPRY C11orf71 C6orf62 CACNA1B CACNA1D CACNB2 CACNG5 CALM3 CAPRIN1 CATSPERG CAV1 CBX3 CCDC144A CCDC59 CCNA2 CD40 CD52 CD59 CD81 CD84 CDH15 CDHR1 CDKN2A CEP170
CEP97 CETN1 CFH CHMP6 CLEC16A CLN3 CNMD CYP2U1 CYP4F11 DAP DCLK1 DICER1 DMD DNAI2 DPM2 DRAM1 DTL DYNC1LI1 DYNLT1 EDEM3 EHD2 EI24 EIF4E2 EIF4EBP2 EN2
EP300 EPS15 EPS8 ERGIC3 ERLIN1 ETV2 F13B FOSL2 FOXC2 GAPDH GBE1 GDF10 GLI2 GLRX3 GPAA1 GRM1 GRN HADHA HDC HFE HNF4G HSP90B1 HSPH1 HTR3A IL6ST
ITGB3 ITPR3 KIF18B KNG1 LOXL1 LRRC14 LSM14A MELK MPC2 MPIG6B NPBWR2 NPM1 NPRL3 NR0B1 NR2F6 NREP OGFOD3 P4HA2 P4HTM PHGDH PKP3 PMP22 PMPCA PNKP PNLIPRP2
PNMA2 POLD4 POU5F1P4 PRCP PTK2B PWP1 RABL6 RAD50 RARB SH3BP5 SLC25A14 SMC1A SOS2 SOX11 SPACA9 SPDL1 ST3GAL6 STK10 SYNGR3 TMEM258 TP53 UBQLN2 VAMP2 VPS50 VWA7
WASHC3 ZNF586

Down-regulated or lower (118):
- ACSL3 (acyl-CoA synthetase long chain family member 3)
- ACSL5 (acyl-CoA synthetase long chain family member 5)
- ACTB (actin beta)
- ADAM5 (ADAM metallopeptidase domain 5 (pseudogene))
- AFF1 (ALF transcription elongation factor 1)
- AKT1 (AKT serine/threonine kinase 1)
- ALDOA (aldolase, fructose-bisphosphate A)
- AMH (anti-Mullerian hormone)
- AMPD3 (adenosine monophosphate deaminase 3)
- ANXA2P3 (annexin A2 pseudogene 3)
- APAF1 (apoptotic peptidase activating factor 1)
- ARF1 (ARF GTPase 1)
- ARHGAP35 (Rho GTPase activating protein 35)
- ART3 (ADP-ribosyltransferase 3 (inactive))
- ATG2B (autophagy related 2B)
- ATP6V0C (ATPase H+ transporting V0 subunit c)
- BAX (BCL2 associated X, apoptosis regulator)
- BCAT1 (branched chain amino acid transaminase 1)
- BCL6 (BCL6 transcription repressor)
- BIN1 (bridging integrator 1)
- CABIN1 (calcineurin binding protein 1)
- CACNG2 (calcium voltage-gated channel auxiliary subunit gamma 2)
- CAPN2 (calpain 2)
- CASP2 (caspase 2)
- CBLB (Cbl proto-oncogene B)
- CDC14B (cell division cycle 14B)
- CDC25A (cell division cycle 25A)
- CDKN2D (cyclin dependent kinase inhibitor 2D)
- CDR1 (cerebellar degeneration related 1)
- CETN3 (centrin 3)
- CHCHD7 (coiled-coil-helix-coiled-coil-helix domain containing 7)
- CHST7 (carbohydrate sulfotransferase 7)
- CLEC1B (C-type lectin domain family 1 member B)
- CMA1 (chymase 1)
- CNGB1 (cyclic nucleotide gated channel subunit beta 1)
- CNOT4 (CCR4-NOT transcription complex subunit 4)
- COPB2 (coat protein complex I subunit beta 2)
- CRK (CRK proto-oncogene, adaptor protein)
- CSTF1 (cleavage stimulation factor subunit 1)
- DCAF7 (DDB1 and CUL4 associated factor 7)
- DDO (D-aspartate oxidase)
- DDR1 (discoidin domain receptor tyrosine kinase 1)
- DDX43 (DEAD-box helicase 43)
- DICER1 (dicer 1, ribonuclease III)
- DOK1 (docking protein 1)
- DRD3 (dopamine receptor D3)
- DUSP3 (dual specificity phosphatase 3)
- EFCAB14 (EF-hand calcium binding domain 14)
- ELAVL1 (ELAV like RNA binding protein 1)
- ELK1 (ETS transcription factor ELK1)
- EPS8L2 (EPS8 signaling adaptor L2)
- ERBB2 (erb-b2 receptor tyrosine kinase 2)
- EVA1B (eva-1 homolog B)
- FBN1 (fibrillin 1)
- FBN2 (fibrillin 2)
- FBXO11 (F-box protein 11)
- FN3K (fructosamine 3 kinase)
- FOLR1 (folate receptor alpha)
- FTSJ1 (FtsJ RNA 2'-O-methyltransferase 1)
- GALR3 (galanin receptor 3)
- GAR1 (GAR1 ribonucleoprotein)
- GATA3 (GATA binding protein 3)
- GOLGA6A (golgin A6 family member A)
- GPR135 (G protein-coupled receptor 135)
- GPR161 (G protein-coupled receptor 161)
- GPRC5B (G protein-coupled receptor class C group 5 member B)
- HACD3 (3-hydroxyacyl-CoA dehydratase 3)
- HAUS6 (HAUS augmin like complex subunit 6)
- HLA-DRA (major histocompatibility complex, class II, DR alpha)
- HOOK1 (hook microtubule tethering protein 1)
- HPN (hepsin)
- HR44
- ID2 (inhibitor of DNA binding 2)
- IFT122 (intraflagellar transport 122)
- IFT74 (intraflagellar transport 74)
- IGSF3 (immunoglobulin superfamily member 3)
- ILRUN (inflammation and lipid regulator with UBA-like and NBR1-like domains)
- INTS3 (integrator complex subunit 3)
- JADE2 (jade family PHD finger 2)
- KARS1 (lysyl-tRNA synthetase 1)
- KBTBD11 (kelch repeat and BTB domain containing 11)
- KCND2 (potassium voltage-gated channel subfamily D member 2)
- KIR2DS5 (killer cell immunoglobulin like receptor, two Ig domains and short cytoplasmic tail 5)
- LINC00574 (long independently transcribed non-coding RNA 574)
- LINC01565 (long independently transcribed non-coding RNA 1565)
- ME2 (malic enzyme 2)
- MTCL1 (microtubule crosslinking factor 1)
- MYL9 (myosin light chain 9)
- NFKB2 (nuclear factor kappa B subunit 2)
- NIBAN1 (niban apoptosis regulator 1)
- NRIP1 (nuclear receptor interacting protein 1)
- PPP1CA (protein phosphatase 1 catalytic subunit alpha)
- PROS1 (protein S)
- PSME1 (proteasome activator subunit 1)
- PTK2 (protein tyrosine kinase 2)
- RPL39L (ribosomal protein L39 like)
- SATB1 (SATB homeobox 1)
- SLC19A1 (solute carrier family 19 member 1)
- SLC25A46 (solute carrier family 25 member 46)
- SMNDC1 (survival motor neuron domain containing 1)
- SPTAN1 (spectrin alpha, non-erythrocytic 1)
- SRC (SRC proto-oncogene, non-receptor tyrosine kinase)
- STEAP1B (STEAP family member 1B)
- TLE1 (TLE family member 1, transcriptional corepressor)
- TOP2A (DNA topoisomerase II alpha)
- TPD52L2 (TPD52 like 2)
- TRAPPC6A (trafficking protein particle complex subunit 6A)
- UBE3C (ubiquitin protein ligase E3C)
- YRDC (yrdC N6-threonylcarbamoyltransferase domain containing)
- ZMYM2 (zinc finger MYM-type containing 2)
- ZNF783 (zinc finger protein 783)
- ZNF787 (zinc finger protein 787)
- ZNF79 (zinc finger protein 79)
- ZNF821 (zinc finger protein 821)
- ZNF862 (zinc finger protein 862)
- ZNHIT2 (zinc finger HIT-type containing 2)
- ZNHIT3 (zinc finger HIT-type containing 3)
- ZNHIT6 (zinc finger HIT-type containing 6)

Gene list: CPC012 VCAP 24H-BRD-A41250203-10.0
